Organism: Homo sapiens
Source: Harmonizome dataset CMAP Signatures of Differentially Expressed Genes for Small Molecules
Set type: small molecule perturbation
Association: gene-small molecule associations by differential expression of gene following small molecule perturbation
Measurement: gene expression by microarray

Increased expression (98):
ACSBG1, AHNAK2, AKAP12, APAF1, ARMCX2, BAIAP2, CA5B, CATSPERB, CCNA1, CDH15, CDKN1C, CDKN2D, CEP112, CLGN, CRISPLD2, CXADR, CXCR4, CYLD, CYP46A1, CYP4F2, CYRIA, DENND3, DHRS2, DNAI7, DNAJC6,
DPF1, DPYSL4, ENPP2, FAM13A, FKBP1B, FOS, GEM, GLDC, GLRX, GRK5, GSDMB, HBEGF, HEY1, HOXA1, IL21R, KIF21B, KLF2, LIMA1, LINC00312, MAP3K13, MAPRE2, NAP1L3, NPC1, NSUN6, NXN,
PADI3, PDE4DIP, PIK3CD, PRPH, PSMB9, RADX, RAI2, RETREG1, RGL1, RGS2, RNASE4, RPL3L, RPS6KA2, RUNDC3B, SAT1, SEC14L5, SELENOP, SEMA6A, SENP5, SERPINB5, SERPINB9, SERPINI1, SH3GL3, SIRT4, SLC17A7,
SLC30A3, SLC7A8, SNAI1, SNAI2, SORBS1, STX7, SYT11, TDRKH, TENT5C, THEMIS2, TIMP3, TUFT1, ULBP2, URB1, VAMP1, VWA5A, WAS, WDCP, WDR19, WDR47, WHRN, XYLT1, ZCCHC24

Decreased expression (99):
ACKR3, ADNP, ADRA2C, ANKRD2, AP5S1, B9D2, BATF, BCAR3, BRINP3, C14orf93, CALHM2, CAPN15, CASD1, CBFA2T3, CCND1, CD3D, COIL, CTCF, CYP26A1, DKK1, DNMT3A, DSCAM, DUSP4, EFNA1, EGR3,
ELP6, FJX1, GMEB1, GPATCH4, GPR87, GPRC5C, GTF2IRD1, HIVEP1, HOXC11, IL15RA, INHBB, IRS1, IRX5, ITPKB, KCTD15, KEAP1, KLF3, LY6G5C, MEPCE, MEX3C, MSL1, MYC, NOD1, NRIP1, NUAK1,
OVOL1, P2RY6, PNMA8A, POGK, POU5F1B, PPRC1, PREX2, PRR15L, PRR4, PTPN9, PUS1, RAB40A, RASGRP1, RBM23, RGS19, RPRD2, SEMA4C, SENP6, SETD1B, SGCG, SH2D4A, SMAD7, SMG9, SPINK5, SRSF4,
STC2, TAOK1, TGIF1, TMEM268, TNFRSF14, TNFRSF1A, TRIB3, TSKU, VPS9D1, XBP1, XDH, YJU2, ZBED1, ZC3H4, ZFP69B, ZIC1, ZNF446, ZNF573, ZNF675, ZNF692, ZNF710, ZNF76, ZNF764, ZNHIT2

Gene list: trichostatin A-5903
